BRD-K68087668
Homo sapiens, Harmonizome dataset LINCS L1000 CMAP Chemical Perturbation Consensus Signatures

Set type: small molecule perturbation
Association: gene-small molecule associations by differential expression of gene following small molecule perturbation
Measurement: gene expression by L1000 assay

Increased expression (237):
DHX15, MEX3C, USP32, PPIP5K2, SMC5, PTPN21, STK3, PPBP, SMG7, MINDY3, DRD4, SOX5, FEZ2, NCKAP1, RASSF8, MIA2, CRYBG3, LDHAL6B, ZC3H14, CMKLR2, H2AZ1, AREL1, SLC15A1, MAP4K5, SOCS5,
TRIM37, ADO, KLHL20, CHD1, RAD17, PPWD1, TMA16, PPM1B, ETAA1, YIPF4, USP1, JTB, ELF2, ZNF41, HERC4, STAG1, PPP2R5C, DYNC1LI1, RAB33B, ERVMER34-1, DKK1, CLDN1, SECISBP2, CEMIP2, PLK4,
TSPAN8, KIAA0232, IFT25, THAP9, IL18R1, SYNGR4, CILK1, BCAS3, GAS2, SOX3, ACTN3, GLRX2, NPY5R, QKI, CDK17, MBNL3, AGGF1, BLTP3B, PRKAA1, PF4, GNRH1, ADAM2, KLF10, MAP4K3, FUBP3,
OR2F2, USP6NL, CBLL1, CDH2, C5orf22, SECISBP2L, SLC12A1, OTUD4, KCMF1, ACSBG2, KLF3-AS1, GREB1, VGLL3, SLC35F5, SMC1A, SNW1, CSTF2T, FAM111A, LRRC2, CLDN16, TM4SF20, COG5, MBD1, RASAL2, OR2J3,
RBM22, POLR2B, STEEP1, PAIP1, CUL3, RDH8, SEPTIN2, CLCC1, FETUB, PRPS1L1, ECEL1, CSGALNACT2, TPR, WAPL, INTS12, ARHGAP19, C9orf78, DDN, H2BC12, DKK4, OR2J2, SLC25A46, ASCC3, PIGG, ACTL7A,
ZBTB11, SMIM7, DCC, CDH8, PTP4A2, AIMP2, ASB9, BRAP, USP46, MYH4, KDELR2, PRPS2, PAPSS1, FBXW11, CEP192, HMGXB4, ANGEL2, ODR4, PAWR, USP53, SAGE1, QTRT2, POU3F3, FBXO7, SOHLH2,
SRPRA, BAZ2B, BUB3, SPAST, BAG5, MAGEA11, MTMR2, C2orf68, PPM1D, SV2C, OTUD7B, ATF2, ADGB, USP7, CHRNB4, CDYL, RNF17, PAQR3, LY6G6C, H2BC21, CDC73, MBNL1, NACA4P, YTHDF1, PSORS1C2,
HSD11B1, CCDC88C, SEC24A, KDM4D, SKIC3, NAALAD2, FBXO5, PPP4R2, ETNK2, PRM2, KLK11, BMAL1, SEPTIN10, KCNMB2, FER, ONECUT2, CCDC181, DPYSL2, SAP30L, IGHMBP2, TAB2, GCA, BMP8B, UBE3A, HOXC13,
AFG2B, GNGT1, TNN, ATMIN, MIOS, ARIH1, TAF11, HMG20A, SCN11A, TCP11L1, TRPC4, CHMP3, PRRC2C, EXO5, OR2S2, HAUS3, NHS, SAR1A, ARL15, CEP162, STAG2, SGMS1, ARB2A, CDC14A, FBXO4,
UBQLN3, LAMB1, HEPH, SPCS3, USP48, ANKRD7, BTC, C9orf40, CEP135, SIRT1, PSIP1, CEP63

Decreased expression (233):
FKBP4 NIT1 GABRB1 PTPN7 GPSM3 TBCB SCD5 MYOC PHC1 PAFAH1B3 ZNF816 LAIR1 ETHE1 KIAA0319 ELMO3 PSMB3 DOP1B HRK RAB27A CLUHP3 CWC25 MT1E TSPOAP1 DRC4 NHERF1
DGKG ARHGAP44 RGCC TNFSF14 OMG SLC16A6 OPHN1 FUZ PLAAT4 CAPG CD37 SV2A TCTN2 E2F4 NRXN1 S100A14 GSTP1 NCKAP1L NALF2 SPEG C2CD3 RRAGB ITPR1 LRP5 HSPB1
CXCR6 FRY KMO TERF2 CAMK2G INPP5D SFI1 ACSM5 CABIN1 SLC7A10 GJA1 SHANK2 RHOH IFNB1 MIS18A PRR13 AP1G2 ZNF253 PARL SNORA21 TRAK1 ZNF107 CERS4 PSMB6 CD27
TAF10 CD82 CDK20 ZNF195 UTY ZNF93 GGA2 LRRN2 GFOD2 HLA-DRB1 CNTNAP1 BANF1 SEPTIN4 ZNF74 GH2 RASL12 CES3 DEPTOR MIR9-1HG ACOT11 PNMA8A BIN2 ATP4A GNAO1 NSFL1C
VPS13D MDFI HIPK2 SHMT2 CD28 FAM90A1 GMIP PPP1R3C PLEKHO1 CIAO2B SIRT6 INA IKZF2 CHCHD2 NIPSNAP1 GPNMB FGF9 AHCYL1 ARID5A DIXDC1 ATG7 MAGEH1 SLC22A5 DLG4 LPAR2
SDK2 CA2 ADCY8 ADAM28 VSNL1 EIF3I GABRD ALPK3 VAV1 RAC2 CARTPT DPH5 ILK NFKBIA HOXB2 LGALS9 SPP1 DEAF1 CFAP74 GGT5 SIDT1 STOML2 PLA2G4C AP1B1 PDPR
PRMT2 LAMTOR2 CLSTN3 CCS TMEM135 DGLUCY TMEM120B COA3 PTPRF MAPRE2 GMPR2 ECHDC3 CD5 COQ9 ADORA2B FLI1 PTK2B YBX3 LYL1 DEFA6 SLC2A11 C3 MGP UBXN7 PGAP4
DNAH2 CYP11B1 TREM2 TMEM51 IKBKB DYRK4 EGLN3 TP63 RHPN1-AS1 GPX1 DIPK2B RAB38 PLP2 MYO15A SASH3 TSPAN9 HLA-DRA HLA-DPA1 APOBEC3G RND2 ARFIP2 BCAS4 DUSP10 KCNE4 MT3
CELSR1 CIB1 SNF8 ALDOA CAPN1 PRKAG2 ADRA2B ZNF274 PTAFR DLG3 BARX2 LRRC37A4P NIPAL2 ARHGEF17 KCNC1 S100B NRIP3 NDUFS8 PHKA1 TMC6 EPHA1 MCF2L CBLN1 SIRAL2 HPGDS
OR5I1 CD53 HIP1R ATF6 OR7C2 SNRPN HAUS5 WHR1
